Profound Sicon Sih19-Transfected Myotubes GSE72941 1
Mus musculus, Enrichr library RNAseq Automatic GEO Signatures Mouse

Study: GSE72941
Set type: genes differentially expressed between conditions of a GEO RNA-seq study

Up-regulated or higher (249):
9330159F19Rik, Acad10, Ackr3, Acsl3, Actr6, Adam8, Add2, Adgre5, Agtrap, AIM1, Amer1, Amot, Ano5, Ap1b1, Apaf1, Arhgap6, Arvcf, Atp6v1b2, Atxn1l, Btbd17, Btg2, Ca2, Ccng1, Cd300lb, Cd55,
Cdc40, Cdkl2, Cep126, Cep135, Cep164, Cep290, Cfap69, Chic1, Cmbl, Cmtm6, Col18a1, Col5a3, Crot, Csrnp3, Ctsh, Cxcr6, Ddt, Ddx19b, Dera, Dglucy, Dhrs7, Dhx32, Dixdc1, Dll1, Dnajc12,
Dynlt2b, Ehd3, Ell2, Enho, Enpp5, Eogt, Eps8l2, Esr1, Esrrb, Esyt1, Evi2a, Ezr, Fam185a, Fbxl19, Fbxo36, Fcgr4, Fer1l6, Fgf1, Fndc9, Fos, Fuca2, Fyn, Fzd6, G6pdx, Gale,
Galk2, Galnt6, Gbe1, Gbp10, Gbp11, Gbp4, Gbp8, Gbp9, Gcnt1, Gdpd1, Gipc1, Gm43302, Gmfb, Got1, Gpcpd1, Gpt2, Grhl3, Gsta1, Gtf2h4, H3c14, Hacl1, Hdc, Helb, Hgfac, Hk1,
Hycc2, Ifi30, Ift122, Ift140, Ift56, Ift88, Igf2r, Igsf11, Il18, Il1rn, Il33, Iqcg, Irak4, Kidins220, Kif9, Krt13, Krt19, Letmd1, Lhfpl2, Lims1, Lipa, Lmbr1l, Lmln, Lrrc30, Lrrc49,
Lzic, Lzts1, Maf, Manba, Map2, Map3k3, Map9, Mboat2, Mcpt8, Mcrs1, Me2, Meak7, Mettl27, Mex3c, Mkrn1, Mllt3, Mxd4, Myh14, Mylk2, Myo7b, Myzap, Nabp1, Nap1l2, Nceh1, Nebl,
Nek4, Ngef, Nherf1, Niban1, Nlrp10, Noct, Nol4, Nudt17, Nup50, Nwd1, Opn3, P2rx6, Pacrg, Pax5, Pdlim3, Pepd, Pgap6, Pi15, Pi4k2b, Pierce1, Pigm, Pigv, Plat, Plekhb1, Plekhg4,
Pnpo, Ppic, Ppp2r2b, Prdm4, Prkaa1, Prkar2a, Pus10, Pan2, Rgs12, Rgs14, Rhobtb1, Ripk3, Rnf128, Rpgr, Rps6ka1, Sack1b, Sbk2, Sctr, Sdccag8, Sesn2, Aig1, Sgip1, Shisa2, Sim1, Slc17a7,
Slc19a2, Slc39a11, Lat2, Smarcd2, Smtnl1, Smyd4, Sowahc, Spcs3, Sppl2b, Srp19, Stx12, Sulf1, Tbc1d9, Tceanc, Tcim, Tcta, Tes, Tgm5, Them6, Tmed8, Tmem123, Tmem127, Tmem198b, Tmem254, Tmem43,
Tppp3, Trib1, Trim16, Triobp, Trp53inp1, Trpv2, Trpv3, Tspan14, Tspyl4, Ttc12, Ttc21b, Txnip, Uaca, Unc119b, Upp1, Vamp8, Vma21, Vsir, Wdr35, Yipf6, Zc3h6, Zdhhc24, Zfand4, Zfp568

Down-regulated or lower (250):
Rap1gap2, Gja5, Myom1, Scd2, Med15, Pkp4, Slc5a6, Fgf21, Rfk, Pkp1, Uqcc1, Pex19, Tcap, Rragd, Cyb5b, Cask, Cpne2, Nelfb, Zfp91, Tfdp2, Cacna2d2, Duox2, Hip1, Cdk16, Cul3,
Gopc, Dcaf6, Tubb6, Pmaip1, Ctxn3, Obsl1, Cyb5r1, Ablim3, Tmx4, Arx, Itgb1bp2, Hs6st1, Actc1, Mef2c, Ntn5, Rdx, Ptbp3, Unc13d, B230219D22Rik, Armcx2, Dio2, Pigx, Csrp3, Ywhah, 1110002E22Rik,
Entpd3, Ppp2r1a, Mb, Wsb2, Dusp18, Fam8a1, Scamp2, AI464131, Erbb2, Inpp4b, Upk1b, Plpp7, Tmem184a, Myh1, Aff4, Pak2, Ppp2r5d, Adcy9, Zc3h7b, Dmd, Cacnb1, Wdr48, Gdf11, Tgfbr1, Dip2c,
Ube2q2, Mknk2, Myh6, Atp11a, Zeb1, Padi2, Myh7, Tas1r1, Syt8, Gdf5, Prnp, Naa30, Usp44, Tmem201, Fgfbp1, Sec61a2, Dcaf11, Abra, Anapc5, Hmox1, Prkab2, Trp63, N4bp3, Casq1, Morc3,
Rflnb, Rnf11, Tor3a, Gadd45a, Cd36, Vps13a, Hsd17b13, Tcf23, Sh3glb1, Asb14, Rogdi, Myh2, Tmem158, Eaf1, Tspan7, Gab2, Cnot7, Socs6, Pfkm, Chrd, Plp2, Pip4k2b, Coq8a, Cdc42ep4, Akirin1,
Chmp3, Stk11ip, Ss18, Rassf3, Slain2, Ypel5, Serpinb9c, Reep5, Hrc, Afap1l1, Timm29, Acvr2a, Synpo2l, Tmod1, Tmem200a, Pkia, Syt12, Myl2, Tbc1d1, Srl, Pwp2, Camk2b, Zbtb47, Npnt, Ptgfrn,
Rnase6, Pias2, Tgfb3, Art1, Otog, Abraxas2, S1pr5, Rilpl1, Pik3r2, Fst, Elmod2, Myog, Myoz2, Porcn, Flii, Atp1a2, Ptpn3, Pcgf3, Wnt10a, Chp1, 5031439G07Rik, Mllt11, Gprc5c, Tbx18, Sort1,
Capn3, Jagn1, Tfg, Ly6a2, Pank3, Cdv3, Ankrd13a, Tapt1, Kctd7, Fermt2, Gask1b, Stam2, Ppp1r21, Pacsin1, Surf4, Exoc4, Gpr153, Igha, Ptpra, Chst13, Mfsd12, Adamtsl2, Lpar1, Pkhd1, Rbm38,
Ephb2, Hipk3, Gid4, Fam53b, Eif4e2, Mapt, Nptx1, Ikbkg, Igdcc4, Usp22, Garre1, Cert1, Pdpk1, Zdhhc17, Qki, Stx11, Abhd17a, Ccdc50, Lamp2, Atp1b1, Rhobtb2, Otud7b, Saraf, Dcun1d2, Usp15,
Prkag3, Ago4, Myl4, Trappc2, Igfn1, Mybph, Fn3k, Casq2, Crls1, Atp13a3, Samd8, Alcam, Col25a1, Mogs, Tmem184b, Snrpb, Prpsap1, Slc44a4, Vps37b, Arpp21, Txnrd1, Timp3, Erbb3, Fbxl22, Atp2a2
